# dioxybenzone-3101

Organism: Homo sapiens
Source: Harmonizome dataset CMAP Signatures of Differentially Expressed Genes for Small Molecules
Set type: small molecule perturbation
Association: gene-small molecule associations by differential expression of gene following small molecule perturbation
Measurement: gene expression by microarray

Increased expression (99):
- ABCG4 (ATP binding cassette subfamily G member 4)
- ACADS (acyl-CoA dehydrogenase short chain)
- AGFG2 (ArfGAP with FG repeats 2)
- AKAP4 (A-kinase anchoring protein 4)
- ALDH7A1 (aldehyde dehydrogenase 7 family member A1)
- APOC4 (apolipoprotein C4)
- ARL2BP (ARF like GTPase 2 binding protein)
- ATG10 (autophagy related 10)
- BMP15 (bone morphogenetic protein 15)
- CACNG1 (calcium voltage-gated channel auxiliary subunit gamma 1)
- CALCR (calcitonin receptor)
- CBR3 (carbonyl reductase 3)
- CCNP (cyclin P)
- CDKN1C (cyclin dependent kinase inhibitor 1C)
- COBLL1 (cordon-bleu WH2 repeat protein like 1)
- CPSF1 (cleavage and polyadenylation specific factor 1)
- CXXC4 (CXXC finger protein 4)
- DDX51 (DEAD-box helicase 51)
- DLX4 (distal-less homeobox 4)
- DNAH17 (dynein axonemal heavy chain 17)
- DNMT3A (DNA methyltransferase 3 alpha)
- DUSP1 (dual specificity phosphatase 1)
- EPYC (epiphycan)
- FAM120C (family with sequence similarity 120 member C)
- FBXO22 (F-box protein 22)
- FGF4 (fibroblast growth factor 4)
- GEMIN7 (gem nuclear organelle associated protein 7)
- GLI2 (GLI family zinc finger 2)
- GMPR (guanosine monophosphate reductase)
- GNA11 (G protein subunit alpha 11)
- GNAO1 (G protein subunit alpha o1)
- GPR15 (G protein-coupled receptor 15)
- GRIK2 (glutamate ionotropic receptor kainate type subunit 2)
- GRTP1 (growth hormone regulated TBC protein 1)
- GVINP1 (GTPase, very large interferon inducible pseudogene 1)
- H4C6 (H4 clustered histone 6)
- HDAC6 (histone deacetylase 6)
- HDGFL3 (HDGF like 3)
- HSD17B14 (hydroxysteroid 17-beta dehydrogenase 14)
- HSPG2 (heparan sulfate proteoglycan 2)
- ICAM1 (intercellular adhesion molecule 1)
- IGF2BP2 (insulin like growth factor 2 mRNA binding protein 2)
- IL21R (interleukin 21 receptor)
- ITGB4 (integrin subunit beta 4)
- KCNAB3 (potassium voltage-gated channel subfamily A regulatory beta subunit 3)
- KIAA0040 (KIAA0040)
- KIAA0513 (KIAA0513)
- KIF1C (kinesin family member 1C)
- KIF3A (kinesin family member 3A)
- KRT81 (keratin 81)
- LTBP1 (latent transforming growth factor beta binding protein 1)
- MAP4K1 (mitogen-activated protein kinase kinase kinase kinase 1)
- MMP14 (matrix metallopeptidase 14)
- MTHFR (methylenetetrahydrofolate reductase)
- MUC1 (mucin 1, cell surface associated)
- MYL10 (myosin light chain 10)
- NAV2 (neuron navigator 2)
- NOL3 (nucleolar protein 3)
- NQO1 (NAD(P)H quinone dehydrogenase 1)
- OAS3 (2'-5'-oligoadenylate synthetase 3)
- OSBPL10 (oxysterol binding protein like 10)
- PLIN2 (perilipin 2)
- PPP1R13B (protein phosphatase 1 regulatory subunit 13B)
- PPP1R13L (protein phosphatase 1 regulatory subunit 13 like)
- PRKAR1B (protein kinase cAMP-dependent type I regulatory subunit beta)
- PRPH2 (peripherin 2)
- PRSS8 (serine protease 8)
- PSG9 (pregnancy specific beta-1-glycoprotein 9)
- PTPRM (protein tyrosine phosphatase receptor type M)
- PTPRN2 (protein tyrosine phosphatase receptor type N2)
- RASAL2 (RAS protein activator like 2)
- RELN (reelin)
- ROM1 (retinal outer segment membrane protein 1)
- RPL35A (ribosomal protein L35a)
- RRBP1 (ribosome binding protein 1)
- RTEL1 (regulator of telomere elongation helicase 1)
- RUNX1T1 (RUNX1 partner transcriptional co-repressor 1)
- SEL1L (SEL1L adaptor subunit of SYVN1 ubiquitin ligase)
- SEZ6L (seizure related 6 homolog like)
- SLC24A1 (solute carrier family 24 member 1)
- SLN (sarcolipin)
- SOD2 (superoxide dismutase 2)
- SORBS3 (sorbin and SH3 domain containing 3)
- SPAM1 (sperm adhesion molecule 1)
- SPDEF (SAM pointed domain containing ETS transcription factor)
- SRC (SRC proto-oncogene, non-receptor tyrosine kinase)
- TCTN2 (tectonic family member 2)
- TDRD1 (tudor domain containing 1)
- TFF2 (trefoil factor 2)
- TRD (T cell receptor delta locus)
- TRIM31 (tripartite motif containing 31)
- TRIM45 (tripartite motif containing 45)
- TSPAN9 (tetraspanin 9)
- TYMP (thymidine phosphorylase)
- USP22 (ubiquitin specific peptidase 22)
- UTS2 (urotensin 2)
- ZFPL1 (zinc finger protein like 1)
- ZNF219 (zinc finger protein 219)
- ZNF639 (zinc finger protein 639)

Decreased expression (99):
SPRYD7 AGO3 TAS2R10 TWSG1 DNAJC24 UBXN8 CEP295 DEF8 ZBTB3 SEC22A RECQL4 HERC3 KIN TRPV1 C12orf43 C14orf93 H4C5 CLEC2D CILK1 CBR4 ATP8B2 ITGA2 STON1 TLCD3A IFI6
VILL PLA2G12A FOXN2 ZNF74 PDE12 USB1 RGS19 HECTD3 ABHD3 ZMYM1 PMCH PPM1E P4HTM LGR4 HSPA1L DNAL4 KLHL12 MTMR12 MMACHC TEC PEX6 TRAC LRRK1 FNBP1L FANCF
RGP1 MPI BBS1 A2M SCGB2A2 RTL8A SENP7 H2AC14 BTBD8 CISH ZBTB39 ZNF215 RNF25 PKN1 SLPI BPNT2 HMGA2 TCN1 FUT8 PDXDC1 FAM50B MFSD6 ZKSCAN8 NAB2 ULK1
IFIT2 ZDHHC24 KPTN BTBD2 BRIP1 NABP2 ZNF426 MON1B LMNB1 CXCR2 RHBDF2 RBM42 PTPN4 NDUFAF7 NPIPB15 GALNT12 ELP6 AOAH IP6K2 ZBTB10 OLR1 DYNC2H1 TMEM156 NAGPA
